# COX17

Organism: Homo sapiens
Source: CM4AI KOLF21J CRISPRi Gene Perturbation Atlas, Harmonizome

Up-regulated genes (241):
ABCB11, ABCG8, ACKR2, ACTA1, ADAMTSL2, ALOX15B, ALX4, ANGPT2, ANXA2R, ANXA8, ARHGAP40, ARHGDIG, ATP2B3, AWAT1, B3GALT2, B9D1, BEST3, C1GALT1C1L, C22orf31, CCDC47, CCN6, CCNA1, CCNO, CD22, CD226,
CD300LF, CEP295NL, CFB, CFHR4, CIDEA, CLEC12A, CLEC14A, CLRN1, CNTRL, COL20A1, COPG1, CPA5, CRHR1, CRYBB2, CSAG1, CSNK1D, CTSS, CYP1A1, CYP2A13, DDN, DEFB134, DESI2, DIPK1C, DIPK2B, DNAH8,
DRC5, DUSP29, DUSP6, EDN1, EFCAB12, EFS, EHF, EHMT2, ERLIN2, EXOC1L, FABP9, FAM117A, FAM131C, FAM180B, FAM90A1, FARP2, FGD2, FLI1, FOXP3, GALNT5, GARNL3, GATA3, GATA4, GATA5, GBP4,
GBX1, GHRH, GLYATL1B, GOLGB1, GPR83, GRHL3, GRK7, GSTT4, GUCY2D, H2BC26, H3-5, HBD, HHATL, HMX3, HPS6, HSPA4, HTR1B, HTR2C, ICAM5, IFITM10, IGF1, IGSF1, IL19, INSM1, IRX4,
ITGBL1, KCNN4, KIF1B, KISS1, KLHL27, KLRF1, KNDC1, KRABD1, KRT14, LAMB4, LCN15, LCNL1, LGALS12, LIPH, LOC122319696, LRRC34, LRRN4CL, MCIDAS, MIP, MOG, MRM1, MYBPC1, MYCBP2, MYF6, MYH15,
MYH7B, NELFA, NLRP6, NME5, NSG2, NTRK1, NYX, OAS1, OPALIN, OR2A1, OR52N4, OR56B1, ORM2, OVCH2, P2RX3, P2RY6, PABPC1L2B, PAX2, PCDH19, PCDHA13, PCDHB7, PCDHGA12, PDE1B, PIAS4, PLCD4,
PMEL, POPDC1, PRDM12, PRR18, PRSS22, PRSS27, PRSS48, PTGDR2, PTH2, PTP4A1, RAB38, RAD51AP2, RASSF6, RBM20, RERGL, RGS21, RNASE9, RS1, RTN4R, S100A5, SAMD15, SBSN, SEC13, SERPINB3, SERPINB4,
SIM2, SLC10A5, SLC17A3, SLC25A45, SLC25A5, SLC40A1, SLURP2, SLX1A, SMC5, SMIM45, SMPX, SPATA16, SPATS1, SPHKAP, SPINK1, SPINK4, SPINK5, SPINT4, SYT15, SYT2, SYT9, TAFA3, TBC1D12, TBX15, TCAP,
TCN1, TDO2, TEX36, THEM6, THPO, TLDC2, TMEM132D, TMEM176A, TMEM233, TMEM275, TNFRSF13B, TPO, TRADD, TREH, TRIB2, TRIM50, TRPM1, TRPV6, TSPAN32, TTC22, TTC9B, TUBB2B, UBXN10, UGT2A1, UPK3BL2,
UQCRC2, USP36, UTS2R, VCX, VCX3A, WDR97, WFDC3, YIF1B, ZAP70, ZC3H11B, ZNF257, ZNF648, ZNF677, ZNF831, ZNG1E, ZNRD2
